# CPC020 VCAP 6H-BRD-A83124583-10.0

Organism: Homo sapiens
Source: Enrichr library LINCS L1000 Chem Pert
Set type: genes differentially expressed after treatment with a drug or compound
Resource: https://clue.io/

Up-regulated or higher (61):
HSP90B1, AMT, IGHM, ABAT, CNGB3, TADA3, ABCC6, CLN3, SNHG20, PTK2B, CLEC16A, BSPRY, ERLIN1, LAMB3, ALDOB, DICER1, CDHR1, HOXD9, PRDX6, ANKRD12, WASHC3, CACNA1I, SYNGR3, EML3, ATG4B,
AMZ2, PHGDH, CEP104, NOC2L, EP300, KCND3, RPAP1, CD81, ATP5MJ, PRB1, ANK1, ERGIC3, ABCA1, DNAJC9, NREP, DNAJC4, MELK, TMEM258, CRISP3, CENPC, CASKIN2, RITA1, CHAF1B, SMG7-AS1, BNC2,
METTL4, RETREG2, IL17RC, ZNF586, AKAP9, UBE3B, DTL, HFE, HSPH1, CAPRIN1, STIMATE

Down-regulated or lower (32):
ERBB3 BCL6 CTTN ATXN10 ETS2 PDE3B LGI1 KRT31 H2BC5 PGGT1B PPP2R5D HBS1L LPCAT4 CCDC40 AIF1 YRDC ADM CPA2 ZNF148 OR7A5 DCP1A PRKG1 GMDS ALB CCDC33
ALDH7A1 PLCB3 CLINT1 GNPAT BRD3OS DCAF6 PLEKHH3
